CPC020 VCAP 24H-terbutaline-10.0
Homo sapiens, Enrichr library LINCS L1000 Chem Pert

Set type: genes differentially expressed after treatment with a drug or compound
Resource: https://clue.io/

Up-regulated or higher (17):
ARHGAP33 BABAM2 C1orf54 CD33 CYP3A43 DAXX EI24 FZR1 GAPDH GLP2R HBB LPGAT1 MYL9 NPM1 NPRL3 TAF6 TAX1BP1

Down-regulated or lower (32):
ABHD2, ADM, AKT1, ARL4A, CAPN1, CDH8, CDKN2D, CGREF1, CUL4B, CUL5, CYP1A2, DENR, ELAVL2, ENC1, FBXO5, GRM1, HTR3A, IDH3A, INTS3, KCND2, KCNMA1, LARP1, NRTN, P2RY14, P2RY2,
PCLAF, PROM1, RBCK1, SPTAN1, TP53, ZNF329, ZNF468
